Organism: Homo sapiens
Source: Harmonizome dataset LINCS L1000 CMAP Signatures of Differentially Expressed Genes for Small Molecules
Set type: small molecule perturbation
Association: gene-small molecule associations by differential expression of gene following small molecule perturbation
Measurement: gene expression by L1000 assay

Increased expression (61):
1060P11.3, ADIRF, AHCY, ALDH5A1, ANXA1, ASPN, ASRGL1, CAV1, CCL20, CD44, CDH1, CDK14, CEBPA, CLDN10, CLEC11A, COL6A2, CSTA, DIRAS3, ECHDC2, ECM2, EMX2, EPHX1, ESR1, GPX1, GRIA2,
GUCY1B1, HLA-DQA1, HLA-DQB1, IKBKB, ITM2A, ITM2C, KCNMA1, KRT7, KRT8, LGALS3, MDFIC, MEF2C, MFAP5, MSLN, MUC16, NME4, PAWR, PITPNC1, PLAGL1, PSPH, SERPINB7, SERPINF1, SH3YL1, ST6GAL1, TCF4,
TFPI2, TGFBI, THY1, TMEM47, TPGS2, TPST2, TSPAN7, UQCRQ, WDR7, WNT5A, YWHAB

Decreased expression (80):
- ADM (adrenomedullin)
- ADO (2-aminoethanethiol dioxygenase)
- ADRB2 (adrenoceptor beta 2)
- ATP1B1 (ATPase Na+/K+ transporting subunit beta 1)
- ATP8A1 (ATPase phospholipid transporting 8A1)
- AURKA (aurora kinase A)
- BAMBI (BMP and activin membrane bound inhibitor)
- BMP4 (bone morphogenetic protein 4)
- BTG1 (BTG anti-proliferation factor 1)
- CALCA (calcitonin related polypeptide alpha)
- CCNE2 (cyclin E2)
- CCNF (cyclin F)
- CD24 (CD24 molecule)
- CDC25A (cell division cycle 25A)
- CDC42 (cell division cycle 42)
- CDKN1A (cyclin dependent kinase inhibitor 1A)
- CHIC2 (cysteine rich hydrophobic domain 2)
- CLU (clusterin)
- CXCL11 (C-X-C motif chemokine ligand 11)
- CXCR4 (C-X-C motif chemokine receptor 4)
- DDIT4 (DNA damage inducible transcript 4)
- DNAJB1 (DnaJ heat shock protein family (Hsp40) member B1)
- DUSP4 (dual specificity phosphatase 4)
- DUSP6 (dual specificity phosphatase 6)
- EGR2 (early growth response 2)
- F2RL1 (F2R like trypsin receptor 1)
- FZD7 (frizzled class receptor 7)
- GAL (galanin and GMAP prepropeptide)
- GATA3 (GATA binding protein 3)
- GATA6 (GATA binding protein 6)
- GCH1 (GTP cyclohydrolase 1)
- GDF15 (growth differentiation factor 15)
- GEM (GTP binding protein overexpressed in skeletal muscle)
- HAUS3 (HAUS augmin like complex subunit 3)
- HES1 (hes family bHLH transcription factor 1)
- HILPDA (hypoxia inducible lipid droplet associated)
- HMGCS1 (3-hydroxy-3-methylglutaryl-CoA synthase 1)
- HOXA1 (homeobox A1)
- IER2 (immediate early response 2)
- IER3 (immediate early response 3)
- IER5 (immediate early response 5)
- ISG20 (interferon stimulated exonuclease gene 20)
- JADE2 (jade family PHD finger 2)
- JUN (Jun proto-oncogene, AP-1 transcription factor subunit)
- JUNB (JunB proto-oncogene, AP-1 transcription factor subunit)
- KDM3A (lysine demethylase 3A)
- KRT14 (keratin 14)
- KRT6B (keratin 6B)
- LPIN1 (lipin 1)
- LTF (lactotransferrin)
- MAFF (MAF bZIP transcription factor F)
- MARCKSL1 (MARCKS like 1)
- MCL1 (MCL1 apoptosis regulator, BCL2 family member)
- MMP12 (matrix metallopeptidase 12)
- NFIL3 (nuclear factor, interleukin 3 regulated)
- NFKBIA (NFKB inhibitor alpha)
- NRIP1 (nuclear receptor interacting protein 1)
- NUP98 (nucleoporin 98 and 96 precursor)
- PFKFB3 (6-phosphofructo-2-kinase/fructose-2,6-biphosphatase 3)
- PHLDA1 (pleckstrin homology like domain family A member 1)
- PHLDA2 (pleckstrin homology like domain family A member 2)
- PLK2 (polo like kinase 2)
- PMP22 (peripheral myelin protein 22)
- PPM1D (protein phosphatase, Mg2+/Mn2+ dependent 1D)
- RBPJ (recombination signal binding protein for immunoglobulin kappa J region)
- RHOB (ras homolog family member B)
- RPP38 (ribonuclease P/MRP subunit p38)
- RPS6KA5 (ribosomal protein S6 kinase A5)
- SCGB2A2 (secretoglobin family 2A member 2)
- SECISBP2L (SECIS binding protein 2 like)
- SLC20A1 (solute carrier family 20 member 1)
- SMAD3 (SMAD family member 3)
- SOD2 (superoxide dismutase 2)
- SOX9 (SRY-box transcription factor 9)
- STX3 (syntaxin 3)
- TARP (TCR gamma alternate reading frame protein)
- TBP (TATA-box binding protein)
- TUBB2A (tubulin beta 2A class IIa)
- TUBB2B (tubulin beta 2B class IIb)
- WTAP (WT1 associated protein)

Gene set: BRD-K88573743_A443654_MDAMB231_3_h_1.11_um
